Organism: Homo sapiens
Source: Enrichr library LINCS L1000 Chem Pert
Set type: genes differentially expressed after treatment with a drug or compound
Resource: https://clue.io/

Up-regulated or higher (100):
ADAMTS7, ADH5, ADRA2B, AKR7A2, AMDHD2, ARHGAP32, ARID4B, ARID5B, ASMTL, ASRGL1, ATP5MJ, ATXN1, AVEN, AVP, BAG4, BHLHE40, BLOC1S1, BTD, C11orf71, C2CD5, C5, CACNA1D, CACNA1I, CACYBP, CALU,
CAPN10, CARMIL1, CAV2, CBLL1, CCDC59, CCHCR1, CCL25, CDC20, CDH3, CEP104, CEP76, CLEC4A, CLPX, COPZ2, DNAH6, DNAH9, DYNC1LI2, EGFR, EI24, EMX1, EPOR, FAM184A, FBXL12, FZD1, GCFC2,
GGA2, GHRHR, GOLGA2, GUF1, GULP1, HESX1, HIGD1B, HIGD2A, HNRNPH2, IDH2, ITCH, KRT10, MAP2K3, NOTCH1, NPAS2, NPEPL1, NTRK2, PDE4DIP, PLSCR2, PLSCR4, PLXDC1, PLXNA1, PRCP, RAB11FIP2, REEP4,
RFPL2, RGS5, RIMS2, RNASEH2A, RPA1, RPL18, RREB1, S100A13, SIKE1, SLC22A1, SLC29A1, SLC30A10, SLC35E2A, SLC38A6, SLC3A2, SMNDC1, SORBS3, SOX11, SPAG7, SPINK2, SRC, SRPK3, TLCD3A, TRIM13, ZNF862

Down-regulated or lower (22):
- ACAA1 (acetyl-CoA acyltransferase 1)
- ALDH18A1 (aldehyde dehydrogenase 18 family member A1)
- APOC4 (apolipoprotein C4)
- ASGR2 (asialoglycoprotein receptor 2)
- BCKDHB (branched chain keto acid dehydrogenase E1 subunit beta)
- CD8B (CD8 subunit beta)
- CDC27 (cell division cycle 27)
- COL4A3 (collagen type IV alpha 3 chain)
- COPB2 (coat protein complex I subunit beta 2)
- CXCL2 (C-X-C motif chemokine ligand 2)
- DGCR6L (DiGeorge syndrome critical region gene 6 like)
- DRAP1 (DR1 associated protein 1)
- EED (embryonic ectoderm development)
- EIF2B3 (eukaryotic translation initiation factor 2B subunit gamma)
- EIF3M (eukaryotic translation initiation factor 3 subunit M)
- IDS (iduronate 2-sulfatase)
- IMPG2 (interphotoreceptor matrix proteoglycan 2)
- ITCH (itchy E3 ubiquitin protein ligase)
- KCND3 (potassium voltage-gated channel subfamily D member 3)
- LINC00652 (long independently transcribed non-coding RNA 652)
- MELK (maternal embryonic leucine zipper kinase)
- SMC4 (structural maintenance of chromosomes 4)

Set: CPC009 MCF7 6H-5-nonyloxytryptamine-10.0
